Set: Captopril_HS-578T
Species: Homo sapiens
Database: Harmonizome dataset Tahoe Therapeutics Tahoe 100M Perturbation Atlas
Description: Captopril perturbation in HS-578T cell line (Tahoe Therapeutics)
Set type: drug perturbation
Association: gene-drug perturbation associations by differential expression of gene following drug perturbation
Measurement: gene expression by RNA-seq

Increased expression (100):
- ATP13A3 (ATPase 13A3)
- TRIO (trio Rho guanine nucleotide exchange factor)
- EXT1 (exostosin glycosyltransferase 1)
- VEGFA (vascular endothelial growth factor A)
- SPAG9 (sperm associated antigen 9)
- RPL5 (ribosomal protein L5)
- STC1 (stanniocalcin 1)
- ITGA2 (integrin subunit alpha 2)
- RPS8 (ribosomal protein S8)
- ANXA5 (annexin A5)
- FNDC3B (fibronectin type III domain containing 3B)
- TM4SF1 (transmembrane 4 L six family member 1)
- RABGEF1 (RAB guanine nucleotide exchange factor 1)
- PABPC1 (poly(A) binding protein cytoplasmic 1)
- IGFBP7 (insulin like growth factor binding protein 7)
- RASA2 (RAS p21 protein activator 2)
- MICAL2 (microtubule associated monooxygenase, calponin and LIM domain containing 2)
- MRTFA (myocardin related transcription factor A)
- LOX (lysyl oxidase)
- MBNL1 (muscleblind like splicing regulator 1)
- EIF3H (eukaryotic translation initiation factor 3 subunit H)
- ALCAM (activated leukocyte cell adhesion molecule)
- TFPI (tissue factor pathway inhibitor)
- TFG (trafficking from ER to golgi regulator)
- COL5A1 (collagen type V alpha 1 chain)
- P4HA2 (prolyl 4-hydroxylase subunit alpha 2)
- ANKRD11 (ankyrin repeat domain 11)
- RPS3 (ribosomal protein S3)
- RPL13A (ribosomal protein L13a)
- YWHAZ (tyrosine 3-monooxygenase/tryptophan 5-monooxygenase activation protein zeta)
- RPS6 (ribosomal protein S6)
- RPL26 (ribosomal protein L26)
- ERRFI1 (ERBB receptor feedback inhibitor 1)
- CAPZB (capping actin protein of muscle Z-line subunit beta)
- BHLHE40 (basic helix-loop-helix family member e40)
- ZNF292 (zinc finger protein 292)
- PDE10A (phosphodiesterase 10A)
- WSB1 (WD repeat and SOCS box containing 1)
- PDLIM5 (PDZ and LIM domain 5)
- MT2A (metallothionein 2A)
- ITCH (itchy E3 ubiquitin protein ligase)
- NFE2L1 (NFE2 like bZIP transcription factor 1)
- RAB7A (RAB7A, member RAS oncogene family)
- ZFAND3 (zinc finger AN1-type containing 3)
- RICTOR (RPTOR independent companion of MTOR complex 2)
- KLF7 (KLF transcription factor 7)
- HIPK2 (homeodomain interacting protein kinase 2)
- MYO9B (myosin IXB)
- ASAP1 (ArfGAP with SH3 domain, ankyrin repeat and PH domain 1)
- RAB6A (RAB6A, member RAS oncogene family)
- S100A9 (S100 calcium binding protein A9)
- NAMPT (nicotinamide phosphoribosyltransferase)
- POSTN (periostin)
- CAVIN1 (caveolae associated protein 1)
- SDC2 (syndecan 2)
- TMEM165 (transmembrane protein 165)
- RPL7 (ribosomal protein L7)
- PPP2R2A (protein phosphatase 2 regulatory subunit Balpha)
- MTSS1 (MTSS I-BAR domain containing 1)
- RPL17-C18orf32 (RPL17-C18orf32 readthrough)
- HM13 (histocompatibility minor 13)
- RACK1 (receptor for activated C kinase 1)
- TTC3 (tetratricopeptide repeat domain 3)
- BIRC6 (baculoviral IAP repeat containing 6)
- ELL2 (elongation factor for RNA polymerase II 2)
- KCNMA1 (potassium calcium-activated channel subfamily M alpha 1)
- BZW1 (basic leucine zipper and W2 domains 1)
- ANXA2 (annexin A2)
- DOCK5 (dedicator of cytokinesis 5)
- RPL30 (ribosomal protein L30)
- COG5 (component of oligomeric golgi complex 5)
- ANKRD17 (ankyrin repeat domain 17)
- CTNND1 (catenin delta 1)
- RERE (arginine-glutamic acid dipeptide repeats)
- SEC22A (SEC22 homolog A, vesicle trafficking protein)
- KMT2E (lysine methyltransferase 2E (inactive))
- SIPA1L3 (signal induced proliferation associated 1 like 3)
- DENND5A (DENN domain containing 5A)
- CALU (calumenin)
- YTHDF3 (YTH N6-methyladenosine RNA binding protein F3)
- GOLT1B (golgi transport 1B)
- GOLGA4 (golgin A4)
- ST3GAL1 (ST3 beta-galactoside alpha-2,3-sialyltransferase 1)
- LIMS1 (LIM zinc finger domain containing 1)
- CDH13 (cadherin 13)
- INHBA (inhibin subunit beta A)
- EGFR (epidermal growth factor receptor)
- ZSWIM6 (zinc finger SWIM-type containing 6)
- ANKRD28 (ankyrin repeat domain 28)
- FOXJ3 (forkhead box J3)
- PTP4A2 (protein tyrosine phosphatase 4A2)
- RND3 (Rho family GTPase 3)
- NAV2 (neuron navigator 2)
- CXCL3 (C-X-C motif chemokine ligand 3)
- PICALM (phosphatidylinositol binding clathrin assembly protein)
- ANKRD12 (ankyrin repeat domain 12)
- RLF (RLF zinc finger)
- NKAIN3 (sodium/potassium transporting ATPase interacting 3)
- LPP (LIM domain containing preferred translocation partner in lipoma)
- ARIH1 (ariadne RBR E3 ubiquitin protein ligase 1)

Decreased expression (100):
FN1, COL6A3, HSP90B1, TMSB10, IGFBP3, HSPA5, SPARC, AHNAK, CANX, MAP1B, PDIA3, FTH1, ASPH, TIMP3, SLC39A14, SERPINE1, COL1A1, FBN1, HSP90AB1, PARP14, MT1X, HLA-A, LAMC1, LOXL2, YBX1,
HSP90AA1, SOD2, EIF2AK2, HYOU1, IFITM3, EGR1, TAPBP, OPTN, EEF2, NRP1, COL6A1, DDX17, MYH9, CCNL1, LGALS1, ZFPM2, RPL35A, CDH2, STAT1, PGK1, CYB5R3, ATL1, IFI6, PKM, IFIT3,
NREP, RPS19, SAMD9, H1-0, JUN, SP100, CSF1, DPYD, TPM4, PPP1R15A, BBX, SCD, COL1A2, BCAT1, COPB2, PIEZO2, CAV1, MX2, LAMB1, MYO1B, CTNNA1, TENM3, HMGN2, IFI44, PLEKHA4,
TRPS1, ADAM9, LOC112694756, GNAS, PERP, PRELID2, PCDH7, ATP5F1B, STC2, RPL3, RBMS3, CXCL8, TPM2, PLEC, NUCKS1, UTRN, DSPP, PAPPA, SLC38A2, TIMP2, EXOC4, ADAM12, PLSCR1, SH3BGRL3, SAMD9L
